Set: CPC006 SW480 6H-elesclomol-10.0
Species: Homo sapiens
Database: Enrichr library LINCS L1000 Chem Pert
Set type: genes differentially expressed after treatment with a drug or compound
Resource: https://clue.io/

Up-regulated or higher (81):
AAK1 ACTL7A ADD3 AFF1 ALDH18A1 ANKRA2 ANKRD12 ANO10 AQP1 ARAP2 ARHGEF3 ARID1A ARL6IP1 ATP11A BAIAP2 BBX BTF3P11 C5 CACNG5 CALU CASP1 CCDC25 CCL25 CCR9 CD69
CD81 CDH3 CDKN1B CEP76 CHD7 CLDN7 CLN3 COPZ2 CORO1A CRNN DECR1 DERA DICER1 DSG2 ECD EID1 EIF2B3 EP300 FBXO9 FOXM1 HADHA HEMK1 HLTF HNF4G HOMER2
HSP90B1 IFNGR1 IGF2R JPT2 KNL1 KXD1 LAP3 LOXL3 MMP1 MVB12B NOX4 OLFML2B PLXDC1 PLXNA1 PODXL PPAN PRPF18 PTK2B REX1BD RFC2 RFPL2 RFX1 SLC19A4P SLC27A3 SLC30A10
SNAPC3 TERF2IP UBQLN2 UTP14A WASHC3 ZNF586

Down-regulated or lower (51):
ACO2, ADA, AGL, AHR, AKTIP, ALPL, ANAPC5, APBB2, API5, ARHGAP25, ARHGAP32, ARHGEF7, ARL6IP4, BLNK, BMAL1, CAPRIN1, CAST, CCDC33, CCDC40, CD164, CDKN1C, CEP85, CFAP68, CLEC7A, COPB2,
COX7A2, COX7B, CRCT1, CSGALNACT2, CUL4B, ELAVL4, EPHA3, EPHX2, GOLPH3, H2AC16, HESX1, HTRA1, IER3, JADE2, JAG1, KCNA2, KCNJ5, KRT4, NIPSNAP1, PLEKHH3, PPID, PSMD10, PTPN13, PWP1, RAB11FIP2,
SPAG7
